Organism: Homo sapiens
Source: Harmonizome dataset Tahoe Therapeutics Tahoe 100M Perturbation Atlas
Set type: drug perturbation
Association: gene-drug perturbation associations by differential expression of gene following drug perturbation
Measurement: gene expression by RNA-seq

Increased expression (100):
MDM2 FTH1 MUC6 GPRC5A TXNIP RPS2 FAM13A NDRG1 EEF1A1 EREG CDPF1 TNFRSF10B GBE1 MKNK2 ERRFI1 ZFAND3 KDM6A VEGFA HSPA8 WAC RPL4 RNF145 KITLG ASCC3 CCNY
EEF2 DDIT4 MUC13 DDB2 ANKRD11 SRRM2 CCNL1 PGAM4 MXI1 RPS12 PRAG1 GDF15 MUC5AC UBA6 CEACAM5 KMT2E ZNF292 RPL21 DERA RSRC2 EHF MUC5B TFG CDC50A EEF1G
DSPP LENG8 MXD1 SUCO ANKZF1 NCKAP1 EIF4H RPL3 TMF1 RPS6 RNF19B PSAT1 NBAS TENT5A PPP2R2A SF3A1 CASZ1 ATF3 PCBP2 HELZ DNM2 SESN1 BHLHE40 USP3 MED13L
BRD4 RBPJ PRP4K TNS4 SESN2 NAMPT PPP1R15A ADAM17 BAZ2A TNIP1 ARID4B FBXO32 PLXNB2 TSC22D2 FBXO42 SLC6A8 TRA2A NUP58 ACBD3 RIOK3 PPFIBP1 RBM39 SNX2 BNIP3L RBCK1

Decreased expression (100):
- SLC12A2 (solute carrier family 12 member 2)
- PTMA (prothymosin alpha)
- NPSR1 (neuropeptide S receptor 1)
- TMSB10 (thymosin beta 10)
- ATP1B1 (ATPase Na+/K+ transporting subunit beta 1)
- CD55 (CD55 molecule (Cromer blood group))
- MYO1E (myosin IE)
- SLC7A11 (solute carrier family 7 member 11)
- TPT1 (tumor protein, translationally-controlled 1)
- HSP90B1 (heat shock protein 90 beta family member 1)
- GPHN (gephyrin)
- GMDS (GDP-mannose 4,6-dehydratase)
- ITGA6 (integrin subunit alpha 6)
- NALF1 (NALCN channel auxiliary factor 1)
- ASPH (aspartate beta-hydroxylase)
- LDHA (lactate dehydrogenase A)
- ANTXR2 (ANTXR cell adhesion molecule 2)
- VCL (vinculin)
- CEMIP (cell migration inducing hyaluronidase 1)
- SPTBN1 (spectrin beta, non-erythrocytic 1)
- EPCAM (epithelial cell adhesion molecule)
- ANXA2 (annexin A2)
- AHNAK (AHNAK nucleoprotein)
- GRIN2B (glutamate ionotropic receptor NMDA type subunit 2B)
- ACTG1 (actin gamma 1)
- HSP90AA1 (heat shock protein 90 alpha family class A member 1)
- PTPRK (protein tyrosine phosphatase receptor type K)
- ALCAM (activated leukocyte cell adhesion molecule)
- GREB1L (GREB1 like retinoic acid receptor coactivator)
- EXT1 (exostosin glycosyltransferase 1)
- HSPD1 (heat shock protein family D (Hsp60) member 1)
- CANX (calnexin)
- RPL35A (ribosomal protein L35a)
- PGK1 (phosphoglycerate kinase 1)
- ONECUT3 (one cut homeobox 3)
- RPLP1 (ribosomal protein lateral stalk subunit P1)
- ITPR2 (inositol 1,4,5-trisphosphate receptor type 2)
- LMO7 (LIM domain 7)
- TPM4 (tropomyosin 4)
- HSPA5 (heat shock protein family A (Hsp70) member 5)
- RAB10 (RAB10, member RAS oncogene family)
- CD44 (CD44 molecule (IN blood group))
- PITPNC1 (phosphatidylinositol transfer protein cytoplasmic 1)
- NEBL (nebulette)
- ARHGAP5 (Rho GTPase activating protein 5)
- PDLIM5 (PDZ and LIM domain 5)
- RPLP0 (ribosomal protein lateral stalk subunit P0)
- PPP3CA (protein phosphatase 3 catalytic subunit alpha)
- RPS24 (ribosomal protein S24)
- HNRNPU (heterogeneous nuclear ribonucleoprotein U)
- PDE4D (phosphodiesterase 4D)
- SMYD3 (SET and MYND domain containing 3)
- PPARG (peroxisome proliferator activated receptor gamma)
- PATJ (PATJ crumbs cell polarity complex component)
- HNRNPA2B1 (heterogeneous nuclear ribonucleoprotein A2/B1)
- PKP2 (plakophilin 2)
- AGAP1 (ArfGAP with GTPase domain, ankyrin repeat and PH domain 1)
- ITGA2 (integrin subunit alpha 2)
- LRRFIP1 (LRR binding FLII interacting protein 1)
- ITGB1 (integrin subunit beta 1)
- TRIM2 (tripartite motif containing 2)
- ANKRD17 (ankyrin repeat domain 17)
- RPL23 (ribosomal protein L23)
- IMMP2L (inner mitochondrial membrane peptidase subunit 2)
- MACF1 (microtubule actin crosslinking factor 1)
- SAMD5 (sterile alpha motif domain containing 5)
- FOXP1 (forkhead box P1)
- ACTN4 (actinin alpha 4)
- CDC42BPA (CDC42 binding protein kinase alpha)
- LAMA4 (laminin subunit alpha 4)
- PRG2 (proteoglycan 2, pro eosinophil major basic protein)
- CCSER1 (coiled-coil serine rich protein 1)
- PRSS3 (serine protease 3)
- ABR (ABR activator of RhoGEF and GTPase)
- KRT18 (keratin 18)
- CLOCK (clock circadian regulator)
- PKM (pyruvate kinase M1/2)
- MT2A (metallothionein 2A)
- POTEF (POTE ankyrin domain family member F)
- CCND1 (cyclin D1)
- SCD (stearoyl-CoA desaturase)
- MYO1D (myosin ID)
- ABLIM1 (actin binding LIM protein 1)
- SH3D19 (SH3 domain containing 19)
- CADPS (calcium dependent secretion activator)
- DDX5 (DEAD-box helicase 5)
- ROCK2 (Rho associated coiled-coil containing protein kinase 2)
- IER3 (immediate early response 3)
- S100A6 (S100 calcium binding protein A6)
- LOC102724023 (glutamine amidotransferase class 1 domain containing 3B)
- CALM1 (calmodulin 1)
- DEK (DEK proto-oncogene)
- POF1B (POF1B actin binding protein)
- PTPRG (protein tyrosine phosphatase receptor type G)
- FBXL17 (F-box and leucine rich repeat protein 17)
- KDM4C (lysine demethylase 4C)
- B4GALNT3 (beta-1,4-N-acetyl-galactosaminyltransferase 3)
- SERPINB1 (serpin family B member 1)
- DCBLD2 (discoidin, CUB and LCCL domain containing 2)
- ERO1A (endoplasmic reticulum oxidoreductase 1 alpha)

Gene set: Epirubicin (hydrochloride)_LS 180
Epirubicin (hydrochloride) perturbation in LS 180 cell line (Tahoe Therapeutics)
